Gene list: Genes Down-Regulated In Myotonic Dystrophy 2 Vs Non-Myotonic Dystrophy Markers In Human Skeletal Muscle GSE48828
Species: Homo sapiens
Database: Enrichr library HDSigDB Human 2021
Study: GSE48828
Set type: gene signatures collected for Huntington's disease research
Resource: https://www.hdinhd.org/

Genes (312):
JPT1, PLOD2, MCTP1, PCDHB12, KDR, PIK3R3, ANXA5, PLEKHH2, PICALM, EMP1, PRCP, TRAM1, ANXA2P2, PSMA3, MS4A6E, AOAH, KLHL5, CXCL12, CDH11, GNG11, ACAA2, IGFBP4, SWAP70, SH3PXD2A, ASPN,
ELOVL5, MLLT11, MAP1A, TYW3, AKR1C4, EPHX1, PITPNB, PLIN3, NR4A2, ADGRL4, AOC3, PERP, LRP1, OR52H1, HGSNAT, CNN2, CPXM2, COPZ2, SLC2A3, ANXA2, ADH1C, MSANTD3, NDRG1, ERH, CD209,
OSBPL3, HNRNPM, TUBB, TAGLN2, TACC1, TNC, NES, BHMT2, SH3BGRL, CHRDL1, GRK3, CBX5, PLTP, TSPAN13, KCTD10, THY1, SPIRE1, SPARC, CCDC3, ITGA6, HPRT1, CYSLTR1, ATL3, ABHD2, CHN1,
SPG21, ACTA2, RBPMS, NCAM1, TWSG1, SNX33, ENTPD1, PPP2R1B, PRSS23, NMI, SIK2, TRIM38, BTG1, CLIC4, RBMS2, DNAJB6, UCP2, MAN1A1, IGF2, CALD1, PLS3, CP, FTH1, SNAI2, CD109,
MSN, LHFPL6, AOX1, SLC38A6, PTGFR, RIMKLB, PDCD4, ITGA5, ANTXR2, KITLG, IGFBP7, PPARG, PALM2AKAP2, NR4A3, TMEM161B, C1S, POSTN, TIMP2, SFRP1, PRUNE2, MAP1B, CTSS, SOD1, SLC35D2, BIRC3,
FGL2, SOD2, AKR1C1, CNN3, UCHL1, CD163, ZFP36L1, TUBA1A, ATP1B3, FMOD, TMEM135, CD81, EPS8, KATNAL1, TBC1D2B, GPC3, CARHSP1, PCDHB11, PYGL, PTPN13, B2M, MT-ND6, ADSS2, NQO1, MCAM,
MYH11, CRIM1, AAK1, EFEMP1, ABCA1, LIPA, MAPRE1, ALDH18A1, TIPE3, PRKAG2, ALDH1A3, LYZ, TAGLN, MYO1B, TUBA1C, OSMR, ATP6AP2, FAM174A, DOCK11, MEOX1, ENO2, CCND2, ERRFI1, CYB5A, RNF130,
PRKX, ADH1A, MYH9, LPAR6, GUCY1B1, PLVAP, PBLD, FLNA, ALDH1A1, SLC38A1, LUM, GSDME, BOC, MPC1, TMEM87A, PRELP, SPTBN1, SPTSSA, TBC1D16, EPB41L3, EI24, FABP4, TNNT2, ANXA1, LAIR2,
CD44, MYOF, FHOD1, PLPP1, AKR1C2, RESF1, NIPSNAP3B, RAB31, HTATIP2, TIAM2, PENK, NIPSNAP3A, CKB, ARHGDIB, ETS1, SRGN, GCA, PECAM1, SRSF9, PGRMC1, PCDHB14, SBDS, PRKY, PLK2, ISCU,
SDCBP, EIF4A2, TSPAN6, PSMD14, NNMT, DPY30, STEAP4, LAIR1, THBS4, ADAM21, PIP4P2, LARP6, MACF1, MS4A6A, MAP2K1, VCAN, THBS1, DYNLL1, SPART, SLC2A14, ABCA8, ACTG1, CD53, EBF2, CMKLR1,
ANTXR1, ECM2, SOAT1, ADH1B, ANAPC10, BNC2, CCN2, HSD17B11, PTP4A3, PYHIN1, EGF, MBOAT2, MNDA, PRXL2A, CSGALNACT1, NIPAL2, NPC2, FIBIN, RGS2, DYNLT3, DCN, GPX3, AKR1C3, MAP3K5, CBL,
YWHAH, HNRNPH1, PLAT, DAB2, GPR137B, CALM2, CD47, TGFBI, PMP22, SLC43A3, PPCS, JAG1, SAT1, GSR, CD9, TGFBR2, GSTM3, PARVA, ESYT1, DDX5, ATP1A1, TMEM98, ITGB1BP1, ADI1, EYA1,
VIM, GPC6, PTS, ENO1, AHNAK2, HNRNPAB, MYO1D, PLSCR4, DYNC1I1, NRN1, ME2, TMEM45A
